Gene set: Parecoxib
Species: Homo sapiens
Database: Harmonizome dataset DeepCoverMOA Drug Mechanisms of Action
Link: https://pubchem.ncbi.nlm.nih.gov/compound/119828
Set type: drug perturbation
Association: gene-small molecule associations by differential expression of gene following small molecule perturbation
Measurement: protein expression by mass spectrometry

High expression (99):
S100A2, POF1B, DNAH12, SBNO2, PCGF5, MYT1, H1-6, TIMP2, TRAF3IP2, KLHL42, CRAMP1, EFNB2, TICRR, SUPT3H, KLF4, RASSF7, PTTG1IP, CHST7, FAT2, MNX1, FGFR1, PCSK9, ZNF165, TMEM160, RHOBTB3,
SPTBN5, PLPP3, WDR54, PXDN, SESN2, FAM110C, TYSND1, SGPP1, H1-5, DISP2, MCL1, SPATA20, TMEM39B, MPP2, E2F2, KATNIP, DALRD3, ASH1L, DNMT3A, DCAF10, RPL14, HDAC7, PLSCR1, GRID1, PPP2R3C,
TTC31, TTN, CDC6, RUNX3, CFAP410, H2AC18, HDIP1, ZNF827, TMEM64, SNRNP48, SYTL4, ITGAM, SLC25A21, SIK2, BAHCC1, ADPRH, DCAF15, SP4, ATG4A, TP53, ASAP2, POLR2K, PRKD3, BLTP1, RELCH,
LMF1, KMT5A, KLHDC3, LRRC45, TCF7, MAGEA6, UPRT, IAH1, PLOD2, CCNYL1, NDFIP2, H1-3, R3HDM4, GIGYF1, NEK4, NCOA7, FCHO1, TUBD1, CPA4, TMCO4, ING4, CDC37, TOPORS, DNPEP

Low expression (100):
- PEX5 (peroxisomal biogenesis factor 5)
- RAB29 (RAB29, member RAS oncogene family)
- SARDH (sarcosine dehydrogenase)
- SERPINE1 (serpin family E member 1)
- CHCHD4 (coiled-coil-helix-coiled-coil-helix domain containing 4)
- FN1 (fibronectin 1)
- PROS1 (protein S)
- COX11 (cytochrome c oxidase copper chaperone COX11)
- PPP3R1 (protein phosphatase 3 regulatory subunit B, alpha)
- RIMOC1 (RAB7A interacting MON1-CCZ1 complex subunit 1)
- DGKE (diacylglycerol kinase epsilon)
- ZFP62 (ZFP62 zinc finger protein)
- BORCS7 (BLOC-1 related complex subunit 7)
- CD320 (CD320 molecule)
- FBXO17 (F-box protein 17)
- BANF1 (barrier to autointegration nuclear assembly factor 1)
- SEPTIN5 (septin 5)
- GRK5 (G protein-coupled receptor kinase 5)
- TMTC2 (transmembrane O-mannosyltransferase targeting cadherins 2)
- SRD5A3 (steroid 5 alpha-reductase 3)
- FBXO42 (F-box protein 42)
- CHKB (choline kinase beta)
- TIMM8A (translocase of inner mitochondrial membrane 8A)
- TNNC2 (troponin C2, fast skeletal type)
- TTC3 (tetratricopeptide repeat domain 3)
- CARD8 (caspase recruitment domain family member 8)
- ICOSLG (inducible T cell costimulator ligand)
- FCHO2 (FCH and mu domain containing endocytic adaptor 2)
- PIP5K1C (phosphatidylinositol-4-phosphate 5-kinase type 1 gamma)
- NDUFAB1 (NADH:ubiquinone oxidoreductase subunit AB1)
- JMJD4 (jumonji domain containing 4)
- TRMT2B (tRNA methyltransferase 2B)
- HOXA9 (homeobox A9)
- TCTN3 (tectonic family member 3)
- PRX (periaxin)
- BEND7 (BEN domain containing 7)
- ACTN4 (actinin alpha 4)
- CELSR3 (cadherin EGF LAG seven-pass G-type receptor 3)
- TK2 (thymidine kinase 2)
- PLEC (plectin)
- FAM177A1 (family with sequence similarity 177 member A1)
- FBXO33 (F-box protein 33)
- TOMM5 (translocase of outer mitochondrial membrane 5)
- LYPLA2 (lysophospholipase 2)
- DOHH (deoxyhypusine hydroxylase)
- RABGAP1L (RAB GTPase activating protein 1 like)
- TCAIM (T cell activation inhibitor, mitochondrial)
- TPM1 (tropomyosin 1)
- SRI (sorcin)
- RPLP1 (ribosomal protein lateral stalk subunit P1)
- PEF1 (penta-EF-hand domain containing 1)
- HLA-F (major histocompatibility complex, class I, F)
- RUFY2 (RUN and FYVE domain containing 2)
- POMP (proteasome maturation protein)
- TRIM44 (TRIM family member 44)
- FUNDC1 (FUN14 domain containing 1)
- ZNRD2 (zinc ribbon domain containing 2)
- BCAS2 (BCAS2 pre-mRNA processing factor)
- BID (BH3 interacting domain death agonist)
- ACTN3 (actinin alpha 3)
- DXO (decapping exoribonuclease)
- CTTNBP2 (cortactin binding protein 2)
- CSTF2 (cleavage stimulation factor subunit 2)
- ELAC1 (elaC ribonuclease Z 1)
- BCL2L12 (BCL2 like 12)
- BRCA2 (BRCA2 DNA repair associated)
- PLEKHM1 (pleckstrin homology and RUN domain containing M1)
- LGALS1 (galectin 1)
- EEF1A1 (eukaryotic translation elongation factor 1 alpha 1)
- UBQLN4 (ubiquilin 4)
- CEP290 (centrosomal protein 290)
- VPS28 (VPS28 subunit of ESCRT-I)
- RAD54L (RAD54 like)
- ERICH5 (glutamate rich 5)
- ZNF410 (zinc finger protein 410)
- AGPAT4 (1-acylglycerol-3-phosphate O-acyltransferase 4)
- TBC1D12 (TBC1 domain family member 12)
- ABCA7 (ATP binding cassette subfamily A member 7)
- PLEKHN1 (pleckstrin homology domain containing N1)
- HYPK (huntingtin interacting protein K)
- NUTF2 (nuclear transport factor 2)
- DNPH1 (2'-deoxynucleoside 5'-phosphate N-hydrolase 1)
- MYL6 (myosin light chain 6)
- SUMF1 (sulfatase modifying factor 1)
- ADIRF (adipogenesis regulatory factor)
- RNF220 (ring finger protein 220)
- PFDN4 (prefoldin subunit 4)
- SETD5 (SET domain containing 5)
- ZNF354A (zinc finger protein 354A)
- YAP1 (Yes1 associated transcriptional regulator)
- ENDOV (endonuclease V)
- UBQLN1 (ubiquilin 1)
- C14orf93 (chromosome 14 open reading frame 93)
- GTSF1 (gametocyte specific factor 1)
- TIMCC (TIM double twin CX3C motif chaperone)
- FBXL4 (F-box and leucine rich repeat protein 4)
- COPE (coat protein complex I subunit epsilon)
- ATP2A1 (ATPase sarcoplasmic/endoplasmic reticulum Ca2+ transporting 1)
- ERH (ERH mRNA splicing and mitosis factor)
- HAS3 (hyaluronan synthase 3)
